# TBCC

Organism: Homo sapiens
Source: CM4AI KOLF21J CRISPRi Gene Perturbation Atlas, Harmonizome

Up-regulated genes (320):
ABCB1, ABCD3, ABHD15, ACAN, ACOT6, ACP4, ACSL6, ACTL6B, ADGRE3, ADGRE5, ADH4, AEN, AFG1L, AHNAK, AICDA, AKR7L, ALDH1L1, ALOX12, ALOX15, ALX4, ANGPT2, ANKRD13A, ANKRD53, ANKRD65, ANXA13,
APOBEC3H, AREG, ARHGAP17, ARMC5, ARSA, ATP2A1, AVP, BBOX1, BDNF, BHMT, BTBD19, BTN1A1, C1QL2, C1QL3, C4orf36, CACNA1S, CACNG1, CATSPERH, CBLN2, CCDC22, CCDC81, CCN1, CCNL2, CCR10, CD1D,
CD7, CD8A, CDC42EP2, CEP295, CEP295NL, CERS3, CHADL, CHRDL1, CLASP1, CMTM2, CNGB3, CNTNAP3C, COA1, COBL, COL19A1, COMMD3, CPN1, CRHR1, CRIP2, CRYGS, CSDC2, CSF1, CTSF, CXCR4, CXCR5,
CYP2C19, CYP2C9, DAGLA, DCLK3, DCST1, DIXDC1, DLK1, DNAJC5G, DPEP2NB, DPYD, DRC3, DRD3, DYNAP, EBF3, EIF5AL1, ELMO3, ENO2, ENTPD2, EVI2A, EXOC8, F2RL2, FAM110C, FAM174A, FAM186B, FAM209A,
FAM216B, FERMT3, FKBP6, FPR2, FSCN3, FZD4, G0S2, GABRB1, GBP4, GLI1, GLUD1, GMPS, GOLGA6L10, GOLGA8H, GPRC5D, GREM2, GRM1, GRM6, H1-0, H2AC20, HAS2, HNMT, HSH2D, IFIH1, IGFBP5,
IL18R1, IL5, ILDR2, INHBA, INPP5B, INSYN1, IRF4, ITGA4, ITIH2, JUND, KCNA1, KCNC1, KCNQ5, KCTD9, KDM6B, KIFAP3, KLHL1, KLHL38, LAIR1, LAMB4, LAMP5, LEF1, LENG8, LMNTD1, LMNTD2,
LOC122526780, LRRC17, LRRC24, LSM2, MAGEL2, MAP1A, MAP6, MAP6D1, MATCAP2, MFAP5, MGAM, MGAM2, MLC1, MLLT3, MLLT6, MMP14, MMP28, MROH6, MS4A4E, MSANTD5, MSC, MST1, MTHFS, MVB12B, MXD4,
MYO18B, MYO7A, MYOCOS, NAGPA, NBDY, NFATC2, NFKB2, NOMO3, NOS2, NOTUM, NOX1, NPSR1, NT5DC4, NYAP1, OCA2, OR52N2, OSGIN2, OTOP2, OTP, OXCT2, P2RX5, P2RY6, P3H1, PABPC1, PABPC1L2A,
PADI2, PATE2, PAX5, PCDH8, PCDHA4, PCDHAC2, PCDHGA9, PCDHGB4, PEBP4, PELI3, PGAM2, PGBDF, PITX2, PLA2G5, PLAC8L1, PLAC9, PLD1, PLEKHA6, PLEKHA7, PNLDC1, POLR1A, POTEJ, PRAP1, PRKD1, PROZ,
PRX, PSD2, PSPN, PTAFR, PTGER4, PTK6, RAB11FIP1, RAB19, RAMP1, RASA4, RASGRF1, RBP2, RBPJL, RCN1, REM2, RESF1, RHOJ, RILP, RIMBP2, RNF146, RNGTT, RRH, RSPH1, RSPH10B, RUFY3,
SCARB1, SCIN, SEMA3A, SERTAD3, SFN, SHISA7, SIRPB2, SLA2, SLC10A1, SLC12A5, SLC24A4, SLC24A5, SLC38A3, SLC46A2, SLC47A1, SLC6A13, SLC6A3, SMCO4, SMIM19, SMIM5, SNAI1, SNX25, SPA17, SPDYE16, SPN,
SPPL2A, SRGN, SSTR1, STK31, STX4, SUSD5, SV2B, TACSTD2, TBC1D28, TBX1, TBX22, TCL1A, TEAD4, TFAP2E, TFCP2L1, THSD8, TMEM82, TNF, TNFAIP6, TNS4, TP73, TPP1, TRAPPC12, TRPC3, TRPM2,
ULBP3, UPB1, VDR, VEGFD, WASHC1, WBP2NL, WDR3, WDR64, ZAR1L, ZBTB47, ZEB1, ZFC3H1, ZFP36L2, ZNF470, ZNF534, ZNF616, ZNF713, ZNF83, ZNF837, ZNG1F
